Organism: Homo sapiens
Source: DSigDB
Evidence: expression signature from Connectivity Map microarrays

Down in HL60 cells (69):
DIXDC1, CD1D, TRAF3IP3, TNFRSF21, CCNA1, SPTLC3, DHRS1, TLE1, TSFM, IRF8, SMAD6, ENC1, FUT7, NCF1C, PRDM13, LPCAT4, BCL11A, TBC1D9, SLCO4A1, IFT74, NFE2L3, TBC1D30, PDGFA, TMEM45A, PPP1R16B,
ARHGEF40, IKBKE, CD300A, CEBPA, IFIH1, RHOBTB3, PEX3, TMEM231, NCF1B, MAGEF1, NFE2, PTCH1, RSAD1, PDE4A, PTX3, BTN3A3, DLX2, SIX3, SOX4, NCF1, CBFA2T3, GATA2, HILPDA, TMEM120B, NREP,
NF2, CEBPE, RGS16, SLC27A2, ADRB2, INAVA, MYC, ZFP36L2, CX3CR1, FRMD4B, RNF144A, SLC2A5, FANCF, SP110, SEMA3G, WDR19, DPY19L2P2, TNS3, DKK2

Up in HL60 cells (44):
ABHD4, AQP9, ARK2N, BAG3, CASP4, CHAC1, CHORDC1, CREM, CTNND1, CXCL8, DNAJA1, DNAJB1, DNAJB4, EGR1, FTH1, GCLM, HMOX1, HSPA1A, HSPA1B, HSPA8, HSPH1, LEPR, LRP12, MAP1LC3B, ME1,
NCOA2, NQO1, PGD, PIR, PPP1R15A, PSEN1, RBM48, RIT1, SLC1A4, SLC7A11, SNORD14C, SNORD14D, STIP1, TFE3, TFEC, TMX2-CTNND1, TRIM16, TXNRD1, UNKL

Down in MCF7 cells (5):
- B3GNT2 (UDP-GlcNAc:betaGal beta-1,3-N-acetylglucosaminyltransferase 2)
- PRR15L (proline rich 15 like)
- RAB26 (RAB26, member RAS oncogene family)
- TRMT2B (tRNA methyltransferase 2B)
- TXNIP (thioredoxin interacting protein)

Up in MCF7 cells (21):
- PIP5K1A (phosphatidylinositol-4-phosphate 5-kinase type 1 alpha)
- TXNRD1 (thioredoxin reductase 1)
- PMAIP1 (phorbol-12-myristate-13-acetate-induced protein 1)
- FOSL1 (FOS like 1, AP-1 transcription factor subunit)
- AKR1C3 (aldo-keto reductase family 1 member C3)
- HSPA1A (heat shock protein family A (Hsp70) member 1A)
- MIR22HG (MIR22 host gene)
- AKR1C2 (aldo-keto reductase family 1 member C2)
- DNAJB4 (DnaJ heat shock protein family (Hsp40) member B4)
- OSGIN1 (oxidative stress induced growth inhibitor 1)
- HMOX1 (heme oxygenase 1)
- GCLM (glutamate-cysteine ligase modifier subunit)
- AKR1C1 (aldo-keto reductase family 1 member C1)
- GDF15 (growth differentiation factor 15)
- PHLDA1 (pleckstrin homology like domain family A member 1)
- HSPA1B (heat shock protein family A (Hsp70) member 1B)
- BCL2L11 (BCL2 like 11)
- MIR22 (microRNA 22)
- EGR3 (early growth response 3)
- MDM2 (MDM2 proto-oncogene)
- SLC7A11 (solute carrier family 7 member 11)

Down in PC3 cells (37):
C2orf68, CCN2, DTX4, DUSP6, ELL3, ENC1, FOXA2, FZD4, GUCY1A1, HOXA10, HOXA5, HOXB13, IFIH1, IFIT1, IL1B, ITPKB, KCNN4, MAP2K6, NEDD9, NREP, OSGEPL1, PIK3C2B, PLPP3, PTX3, RSAD1,
SHROOM2, SMAD6, SOX9, SPDEF, SPRY4, TNFAIP8, TRIB2, TRIM38, TSC22D3, ZBED8, ZNF204P, ZNF365

Up in PC3 cells (52):
- HSPA4L (heat shock protein family A (Hsp70) member 4 like)
- ATF3 (activating transcription factor 3)
- AKR1C3 (aldo-keto reductase family 1 member C3)
- NUP58 (nucleoporin 58)
- AKR1C1 (aldo-keto reductase family 1 member C1)
- C3orf52 (chromosome 3 open reading frame 52)
- TGFB2 (transforming growth factor beta 2)
- SLC3A2 (solute carrier family 3 member 2)
- ZSCAN31 (zinc finger and SCAN domain containing 31)
- GCLM (glutamate-cysteine ligase modifier subunit)
- AKR1B10 (aldo-keto reductase family 1 member B10)
- AREG (amphiregulin)
- MAFG (MAF bZIP transcription factor G)
- SQSTM1 (sequestosome 1)
- CXCL8 (C-X-C motif chemokine ligand 8)
- SENP5 (SUMO specific peptidase 5)
- DNAJB1 (DnaJ heat shock protein family (Hsp40) member B1)
- ELF3 (E74 like ETS transcription factor 3)
- PTHLH (parathyroid hormone like hormone)
- DUSP1 (dual specificity phosphatase 1)
- TXNRD1 (thioredoxin reductase 1)
- UGDH (UDP-glucose 6-dehydrogenase)
- NUP98 (nucleoporin 98 and 96 precursor)
- GPRC5A (G protein-coupled receptor class C group 5 member A)
- TRIM16 (tripartite motif containing 16)
- GCLC (glutamate-cysteine ligase catalytic subunit)
- DNAJB4 (DnaJ heat shock protein family (Hsp40) member B4)
- MAFF (MAF bZIP transcription factor F)
- HMOX1 (heme oxygenase 1)
- HSPA1B (heat shock protein family A (Hsp70) member 1B)
- HSPH1 (heat shock protein family H (Hsp110) member 1)
- SLC7A11 (solute carrier family 7 member 11)
- TSPYL2 (TSPY like 2)
- STYK1 (STY kinase 1)
- YRDC (yrdC N6-threonylcarbamoyltransferase domain containing)
- IL12A (interleukin 12A)
- HSPB8 (heat shock protein family B (small) member 8)
- RNMT (RNA guanine-7 methyltransferase)
- CBLB (Cbl proto-oncogene B)
- MIR22HG (MIR22 host gene)
- DNAJB9 (DnaJ heat shock protein family (Hsp40) member B9)
- ADAMTS1 (ADAM metallopeptidase with thrombospondin type 1 motif 1)
- FOSL2 (FOS like 2, AP-1 transcription factor subunit)
- SF1 (splicing factor 1)
- RIT1 (Ras like without CAAX 1)
- GULP1 (GULP PTB domain containing engulfment adaptor 1)
- NQO1 (NAD(P)H quinone dehydrogenase 1)
- HSPA1A (heat shock protein family A (Hsp70) member 1A)
- AKR1C2 (aldo-keto reductase family 1 member C2)
- IL6R (interleukin 6 receptor)
- MIR22 (microRNA 22)
- GDF15 (growth differentiation factor 15)

Compound: securinine
